biperiden
Homo sapiens, DSigDB

Evidence: expression signature from Connectivity Map microarrays

Down in HL60 cells (2):
- LINC00273 (long independently transcribed non-coding RNA 273)
- SLC16A3 (solute carrier family 16 member 3)

Up in PC3 cells (2):
ATM, HERPUD1
